SA-441092
Homo sapiens, Enrichr library LINCS L1000 Chem Pert Consensus Sigs

Set type: genes differentially expressed after treatment with a drug or compound
Resource: https://maayanlab.cloud/sigcom-lincs/#/Download

Up-regulated or higher (244):
ACSL1, ADCY9, ADIRF, AGRN, AHNAK2, AKR1C3, ALCAM, ALDH1A2, ALOX15B, ALPK3, AQP1, ARMCX2, AURKA, B4GAT1, BCAM, BCL3, BEX1, BEX3, BIRC5, BLM, BMP2, BST2, CA12, CAPG, CASP10,
CCL22, CCND1, CCNF, CD151, CD70, CD9, CDC20, CDC25B, CDC42BPB, CDCA4, CDH6, CELSR1, CITED2, CKB, CNN3, COL4A6, COLEC12, CPE, CRABP2, CRIP2, CRK, CXCL14, CYB561, DDAH2, DDX3Y,
DFFA, DIO2, DPYSL3, EBI3, ECHDC2, ECHDC3, EHD2, EIF1AY, ELOVL1, EMX2, EPN2, ERBB2, ESPL1, ESR1, EVPL, FABP4, FABP5, FAM13A, FASTKD3, FCGRT, FIS1, FKBP1B, FKBP9, FOLR1, FSTL1,
FUT8, GAL, GALNT6, GINS4, GJA1, GNG10, GOLM1, GPC1, GPX1, GSTT1, GTF3A, GTSE1, HMGB1, HMGCS1, HOPX, HOXB2, HOXB6, HOXC10, HOXD1, HPGD, HPSE, HSDL2, ID1, ID3, IFI44L,
IFI6, IFIT1, IFIT2, IFIT3, IGF1, IGFBP2, IGFBP6, IMPA2, IMPDH2, INTS3, IPO13, ITGA3, IVL, JADE2, JAG2, JCHAIN, JPT1, KCNJ2, KDM5D, KIF18B, KLF13, KRT1, LDOC1, LSM2, LSM5,
LST1, LYPD1, MAZ, MCUR1, MDFIC, MDK, MX1, MX2, NECTIN2, NEFH, NFIB, NFIC, NIPSNAP1, NMU, NPIPB3, NPTX2, NUP107, NUP62, NUP85, NXN, OAS1, P3H2, PARP2, PARVB, PCGF2,
PDGFA, PDGFC, PDGFD, PDZK1IP1, PEG10, PGGHG, PHACTR4, PI3, PIN1, PIP4K2B, PLBD1, PLEC, PLS3, PLXNB2, PNMA2, POLE2, POLR1D, POLR2L, PPDPF, PPL, PRDX4, PRKCD, PRKD2, PTP4A3, RAB11FIP1,
RAPGEF2, RBM3, RBPMS, REC8, RNF128, RPA1, RPL36, RPS4Y1, RPS6KA2, SALL2, SCEL, SCNN1A, SEMA5A, SFTPB, SIRT3, SLC6A8, SMAD1, SMC4, SOWAHC, SPINK1, SPINK5, SPON2, SST, STXBP2, SUV39H1,
TBC1D16, TBC1D9, TENT4A, TGFB1, TGFB3, TGM1, TGM3, THY1, TM7SF2, TMEM140, TMEM176B, TMPRSS11E, TNFAIP2, TNFRSF1A, TNFSF10, TNIP1, TRAPPC4, TRIM21, TRIP10, TRIP6, TSPAN12, TSPAN3, TSPAN6, TSPO, TUBB2A,
TUBB2B, TUBB3, TWIST1, TXNDC9, UBE2C, UCHL1, UGCG, VKORC1, VPS72, WSB1, XAF1, ZEB1, ZNF430, ZNF512B, ZNF544, ZNF586, ZNF587, ZNF91, ZSCAN18

Down-regulated or lower (245):
ACTA2, ACTR2, ACTR3B, ADAMDEC1, ADCY7, ADD3, ADH1B, AEBP1, AGTR1, AKAP12, AKR1B10, ALDH1A1, ANKRD6, ANXA1, APOBEC3G, AQP3, AREG, ASAP2, ATF3, ATP1A1, ATP1B3, ATP2C1, AVEN, AZIN1, BAG3,
BTG1, BTN2A2, C3, CALD1, CAPN2, CCL19, CD48, CDH1, CDK17, CLEC10A, CLEC5A, CLEC7A, CLGN, CNN1, COG2, COL14A1, COL6A3, COX4I1, CREM, CSF1R, CSGALNACT1, CSRP1, CSTA, CUL1, CYBA,
CYCS, DACT1, DDIT3, DDX21, DEPTOR, DHRS7B, DKK1, DMD, DNAJB1, DNAJB4, DNAJC6, DNMT1, DSE, DSG2, DSP, DUSP2, EDN3, EFHC2, EHBP1, ENC1, EPB41L2, EPCAM, ERAP1, EREG, ESRP1,
EYA2, F2RL1, F5, F7, FAM169A, FBXO11, FCN1, FOSB, FTH1, FXYD5, FYB1, G3BP1, GABRP, GAD1, GALNT3, GATA6, GCLC, GFPT2, GHITM, GLI2, GLUL, GOT1, GPM6B, GULP1, HAS1,
HDGFL3, HGF, HIRA, HLA-DMA, HLA-DMB, HLA-DPA1, HLA-DQA1, HLA-DQB1, HMGA1, HMOX1, HOMER1, HSPA5, HSPA6, HSPH1, IFT74, IGLL1, IL6, INHBA, INSIG1, INSL4, IRF6, ITGA6, ITK, ITM2A, KIAA0513,
KLF2, KLRB1, KLRC3, KLRK1, KRT19, KRT81, KYNU, LARP6, LEPR, LGR5, LMO4, LRBA, LTF, LY75, LYZ, M6PR, MAGEA1, MAGEA12, MAGEA3, MAGEA6, MAN1A1, MAP1LC3B, MAP7, MCTP1, MFSD1,
MLF1, MMP12, MPO, MSMB, NANS, NR1D2, NR4A2, NTRK2, NUDT9, NUPR1, OAT, OPN3, PALLD, PAPSS1, PDE10A, PDE4B, PDIA3, PFDN2, PIK3R1, PLCB1, PLPP2, POLR2K, PPM1H, PPP1R15A, PPP3CA,
PRAME, PRNP, PROM1, PRTN3, PSMB7, PTGDS, RAD23B, RARRES1, REEP5, RGS1, RGS13, RGS4, ROBO1, RTN1, S100A13, S100A8, S100B, S100P, SAT1, SAXO6, SCD5, SCGB2A2, SCRG1, SERINC5, SERP1,
SERPINA1, SERPINA3, SERPINA5, SERPINE1, SERPINE2, SETD6, SGK1, SH3YL1, SIK1, SLC1A1, SLC27A6, SMARCA2, SMC1A, SNAI2, SORBS2, SPA17, SPAG1, SRGN, SRPK2, SSX2IP, STAR, STC1, STC2, STK38L, TCAF1,
TF, TFRC, THBS2, TMEM231, TPTE, TRH, TRPS1, TSC22D1, TSPAN1, UFM1, USP22, VLDLR, WFDC1, WIPF1, XYLT1, ZBBX, ZEB2, ZFAND5, ZNF331, ZNF365
